Organism: Homo sapiens
Source: Enrichr library LINCS L1000 Chem Pert
Set type: genes differentially expressed after treatment with a drug or compound
Resource: https://clue.io/

Up-regulated or higher (31):
- DGCR6L (DiGeorge syndrome critical region gene 6 like)
- ELOVL6 (ELOVL fatty acid elongase 6)
- APEH (acylaminoacyl-peptide hydrolase)
- PECR (peroxisomal trans-2-enoyl-CoA reductase)
- NR1H2 (nuclear receptor subfamily 1 group H member 2)
- UBQLN2 (ubiquilin 2)
- SH3BP5 (SH3 domain binding protein 5)
- CNOT4 (CCR4-NOT transcription complex subunit 4)
- KCNK7 (potassium two pore domain channel subfamily K member 7)
- NOSIP (nitric oxide synthase interacting protein)
- CCDC177 (coiled-coil domain containing 177)
- HSPA13 (heat shock protein family A (Hsp70) member 13)
- DHRS9 (dehydrogenase/reductase 9)
- DNAH3 (dynein axonemal heavy chain 3)
- APOE (apolipoprotein E)
- ADH5 (alcohol dehydrogenase 5 (class III), chi polypeptide)
- DDB2 (damage specific DNA binding protein 2)
- GNL3L (G protein nucleolar 3 like)
- GYS1 (glycogen synthase 1)
- SUGCT (succinyl-CoA:glutarate-CoA transferase)
- CRTC3 (CREB regulated transcription coactivator 3)
- FAM163A (family with sequence similarity 163 member A)
- CD44 (CD44 molecule (IN blood group))
- EDEM3 (ER degradation enhancing alpha-mannosidase like protein 3)
- ARL4A (ARF like GTPase 4A)
- TCERG1 (transcription elongation regulator 1)
- CRY2 (cryptochrome circadian regulator 2)
- CPNE6 (copine 6)
- EIF4B (eukaryotic translation initiation factor 4B)
- ARHGEF3 (Rho guanine nucleotide exchange factor 3)
- GP2 (glycoprotein 2)

Down-regulated or lower (11):
POU3F2, SYNRG, DTNA, CDC14A, ALDH3B1, COCH, PPP1R14B, ARHGAP28, MLLT11, HBS1L, CEP135

Gene list: CPC017 MCF7 24H-aminogenistein-10.0
